# CRCGN017_MCF10A.WT.HP_24H:H11

Organism: Homo sapiens
Source: Harmonizome dataset Carcinogenome Chemical Perturbation Carcinogenicity Signatures
Set type: small molecule perturbation
Association: gene-small molecule perturbation associations by differential expression of gene following small molecule perturbation
Measurement: gene expression by L1000 assay

tetracycline 33.82 um perturbation at 24 h in MCF10A.WT.HP (Carcinogenome)

Increased expression (111):
- MTHFD2 (methylenetetrahydrofolate dehydrogenase (NADP+ dependent) 2, methenyltetrahydrofolate cyclohydrolase)
- PYCR1 (pyrroline-5-carboxylate reductase 1)
- AARS1 (alanyl-tRNA synthetase 1)
- PSAT1 (phosphoserine aminotransferase 1)
- PCK2 (phosphoenolpyruvate carboxykinase 2, mitochondrial)
- PHGDH (phosphoglycerate dehydrogenase)
- GARS1 (glycyl-tRNA synthetase 1)
- C2CD2 (C2 calcium dependent domain containing 2)
- SPAG4 (sperm associated antigen 4)
- LOXL1 (lysyl oxidase like 1)
- YARS1 (tyrosyl-tRNA synthetase 1)
- IGF2BP2 (insulin like growth factor 2 mRNA binding protein 2)
- EPRS1 (glutamyl-prolyl-tRNA synthetase 1)
- TRIB3 (tribbles pseudokinase 3)
- GLRX (glutaredoxin)
- SLC1A4 (solute carrier family 1 member 4)
- TARS1 (threonyl-tRNA synthetase 1)
- TXNRD1 (thioredoxin reductase 1)
- XPOT (exportin for tRNA)
- GFPT1 (glutamine--fructose-6-phosphate transaminase 1)
- SHMT2 (serine hydroxymethyltransferase 2)
- ATF4 (activating transcription factor 4)
- SLC3A2 (solute carrier family 3 member 2)
- NUCB2 (nucleobindin 2)
- FYN (FYN proto-oncogene, Src family tyrosine kinase)
- ASNS (asparagine synthetase (glutamine-hydrolyzing))
- NARS1 (asparaginyl-tRNA synthetase 1)
- AGR2 (anterior gradient 2, protein disulphide isomerase family member)
- CHMP4B (charged multivesicular body protein 4B)
- SLC1A5 (solute carrier family 1 member 5)
- MAPK9 (mitogen-activated protein kinase 9)
- MARS1 (methionyl-tRNA synthetase 1)
- VSIG2 (V-set and immunoglobulin domain containing 2)
- FCHO1 (FCH and mu domain containing endocytic adaptor 1)
- SLC7A11 (solute carrier family 7 member 11)
- ECH1 (enoyl-CoA hydratase 1)
- CARS1 (cysteinyl-tRNA synthetase 1)
- IARS1 (isoleucyl-tRNA synthetase 1)
- CALCOCO2 (calcium binding and coiled-coil domain 2)
- TPD52L2 (TPD52 like 2)
- KDM5D (lysine demethylase 5D)
- TBC1D16 (TBC1 domain family member 16)
- NLRP4 (NLR family pyrin domain containing 4)
- DHDDS (dehydrodolichyl diphosphate synthase subunit)
- CHAC1 (ChaC glutathione specific gamma-glutamylcyclotransferase 1)
- DNAJC1 (DnaJ heat shock protein family (Hsp40) member C1)
- CTSL (cathepsin L)
- SLC31A1 (solute carrier family 31 member 1)
- HMGCL (3-hydroxy-3-methylglutaryl-CoA lyase)
- OARD1 (O-acyl-ADP-ribose deacylase 1)
- GSTZ1 (glutathione S-transferase zeta 1)
- LOC128125814 (uncharacterized LOC128125814)
- DHRS4 (dehydrogenase/reductase 4)
- PCCB (propionyl-CoA carboxylase subunit beta)
- CREG1 (cellular repressor of E1A stimulated genes 1)
- ERP29 (endoplasmic reticulum protein 29)
- VIPAS39 (VPS33B interacting protein, apical-basolateral polarity regulator, spe-39 homolog)
- LETMD1 (LETM1 domain containing 1)
- HERPUD1 (homocysteine inducible ER protein with ubiquitin like domain 1)
- CEBPG (CCAAT enhancer binding protein gamma)
- FKBP11 (FKBP prolyl isomerase 11)
- STUB1 (STIP1 homology and U-box containing protein 1)
- TM9SF3 (transmembrane 9 superfamily member 3)
- STC2 (stanniocalcin 2)
- IBTK (inhibitor of Bruton tyrosine kinase)
- ZCCHC8 (zinc finger CCHC-type containing 8)
- TWF2 (twinfilin actin binding protein 2)
- MCUR1 (mitochondrial calcium uniporter regulator 1)
- DECR1 (2,4-dienoyl-CoA reductase 1)
- PROSER1 (proline and serine rich 1)
- HAX1 (HCLS1 associated protein X-1)
- JARID2 (jumonji and AT-rich interaction domain containing 2)
- MACROD1 (mono-ADP ribosylhydrolase 1)
- CASK (calcium/calmodulin dependent serine protein kinase)
- LCMT1 (leucine carboxyl methyltransferase 1)
- LOC102724560 (cystathionine beta-synthase like)
- EDEM1 (ER degradation enhancing alpha-mannosidase like protein 1)
- DDX3Y (DEAD-box helicase 3 Y-linked)
- LIAS (lipoic acid synthetase)
- CEP85 (centrosomal protein 85)
- GRB10 (growth factor receptor bound protein 10)
- GOLGA3 (golgin A3)
- CAMTA2 (calmodulin binding transcription activator 2)
- EIF1AY (eukaryotic translation initiation factor 1A Y-linked)
- WIPI1 (WD repeat domain, phosphoinositide interacting 1)
- HOOK1 (hook microtubule tethering protein 1)
- NUPR1 (nuclear protein 1, transcriptional regulator)
- MTIF2 (mitochondrial translational initiation factor 2)
- RUFY1 (RUN and FYVE domain containing 1)
- SIL1 (SIL1 nucleotide exchange factor)
- PDSS2 (decaprenyl diphosphate synthase subunit 2)
- BLVRB (biliverdin reductase B)
- NAT9 (N-acetyltransferase 9)
- WASF2 (WASP family member 2)
- RBM15B (RNA binding motif protein 15B)
- CREB3L2 (cAMP responsive element binding protein 3 like 2)
- RIOX2 (ribosomal oxygenase 2)
- PIGT (phosphatidylinositol glycan anchor biosynthesis class T)
- IFITM1 (interferon induced transmembrane protein 1)
- MKRN2 (makorin ring finger protein 2)
- SYF2 (SYF2 pre-mRNA splicing factor)
- OXCT1 (3-oxoacid CoA-transferase 1)
- CCNA1 (cyclin A1)
- CCS (copper chaperone for superoxide dismutase)
- SNX24 (sorting nexin 24)
- ENOSF1 (enolase superfamily member 1)
- TFB1M (transcription factor B1, mitochondrial)
- SSR4 (signal sequence receptor subunit 4)
- TENT5C (terminal nucleotidyltransferase 5C)
- ARHGEF2 (Rho/Rac guanine nucleotide exchange factor 2)
- GOLT1A (golgi transport 1A)

Decreased expression (157):
MSMO1, CCNB1, ADI1, PUF60, ARID4B, ACOT9, SNX7, HOXA5, S100A8, INSIG1, FHL5, CD81, SPRED2, DCK, GINS3, FAIM, JAG2, SGK1, OGN, TIE1, KRT14, HMGCS1, CRYZ, KRT13, PTK2,
NCS1, LOC124905557, GMNN, HSPA12A, MATN2, BRINP3, FXYD1, GJD3, NUDT19, CCNL1, UPK3B, RASL12, RRAGB, SCGB1A1, KDM6A, ANGPTL7, SMC1A, PSMB10, PIK3IP1, ELAVL4, HSPB1, ZFP91, ZNF721, PYDC1, ELOVL6,
NDRG4, TUBG2, SMNDC1, HYDIN, FXYD6-FXYD2, PLN, MORC3, ANKRD6, NSDHL, CALM3, ASCL1, CAMTA1, SCN7A, MYH8, DBH, HACD3, ZNF480, SNRPA1, TRAPPC13, SCRIB, HOXD9, PRR15L, EMP2, FMNL3, CD93,
CHAD, EMCN, UNC5C, TUBB6, TRIM21, RERGL, FAM163A, PSRC1, CSK, HSD17B7, CALCRL, SEC24B, WNT7B, ZNF143, PAFAH1B2, APBB1, HLX, ITGB1BP2, ZNF324B, GSPT2, ZNF107, CDK1, PPP1R12B, HSD17B14, MYH7B,
RPGRIP1L, CYP2F1, PGF, DYSF, DNAH3, STMN1, MAD2L1, HPGD, BPHL, TEF, ANGPT2, SLC25A10, SERF1A, CASQ2, ASB9, SNN, CCN3, RRH, LINS1, SCHIP1, TCIRG1, IDI1, ADAMTSL2, IL18, CLEC1A,
VAX2, DENND3, ZNF557, CYCS, RIPK1, TMLHE, NCAM2, MAB21L1, MSANTD3-TMEFF1, SGCA, ALOX5AP, PLEKHA2, MARCKS, CYP4B1, TICAM1, HRC, GATA2, ERCC6L, PTBP2, TLR1, CHRNA3, CDH5, MCPH1, AP4M1, ARHGEF16,
CBR3, ENTPD7, MAB21L2, PTHLH, SLC7A2, EPB41L5, ATP6V1H
